Organism: Mus musculus
Source: Enrichr library RNAseq Automatic GEO Signatures Mouse
Set type: genes differentially expressed between conditions of a GEO RNA-seq study

Up-regulated or higher (250):
Hnrnpdl, Pkdcc, Prkab1, Pex26, Bet1l, Ces1d, Kxd1, Mtss1, Pou2af2, S1pr5, Angptl8, Pld6, Zfas1, Rgs3, Papss2, RP23-354L18.6, Foxa3, Aamp, Ropn1l, Hacd3, Etnk2, Xbp1, Dnajb6, E030037K01Rik, Foxred1,
Smim19, Inmt, Surf2, Mid1ip1, Macrod1, Dbr1, Slc16a12, Rnf43, Slc38a3, Gm17971, Hamp2, Wee1, Zbtb48, Dsg2, Rabl6, Ninj1, Otulin, Kalrn, Vegfa, Nat9, Nudt7, Dbp, Por, Serpina1a, Rhbdd2,
Tef, Gm8893, Uck2, Pfdn2, Las1l, Chlsn, A430005L14Rik, Nmrk1, Adh1, Bag5, Homer2, Gpx6, Fastkd1, Eif4b, Ces2a, Gpr146, Gorasp1, Slc2a9, Pxmp2, Dnajc30, Insr, Ing1, Gadd45a, Nr1d2, Rev1,
Fam47e, Urad, Rpain, Gcat, C2, R3hdml, Ppp1r1b, P2ry1, Wdr45b, Hemk1, Shpk, Exosc2, Mcrip2, Ppp1r15b, Slc10a1, Ptges2, Igfals, Acot3, Rorc, Rdh5, Chd1, Dgat2, Cox7a2l, Polg2, Cebpa,
Ces1c, Slc25a11, Dctpp1, 2310011J03Rik, Hoga1, Rasl11b, Slc43a1, Hycc2, Foxa2, Sertad2, Ces3b, Abhd14a, Tpst1, Fdft1, Gtf3a, Alb, F2, Fhad1, Ndufaf4, Baz1b, Fgf1, Cfap96, Zfp697, Jade1, Abca14,
Rrp9, F7, Prox1, Sbk1, Atg4d, Phlda1, Ddb2, Qtrt2, Tomm40, Gpcpd1, Klf1, Mpnd, Slc2a5, Ahcy, Tk1, Cradd, Syde2, Camk2n1, Commd5, Acy1, Gm7331, Slc30a1, Gpr155, Tspan4, G0s2,
Slc37a4, Slc22a4, Hopx, Prodh, B4galnt4, Mkrn2, A530084C06RIK, Rpl3, Stard4, F3, Ogfrl1, Ankrd9, Zfp870, Atg16l1, Nherf1, Mecp2, Nrg4, Imp3, Usp2, Hlf, Bdnf, Wnt5b, Coq10b, Lin7a, Rassf7,
Tm7sf2, Aqp11, Map2k3, Epha1, Esrra, Spns2, Dync2i2, Erbb4, Ctsf, Nuak2, Hes6, Urah, Ttll13, Tmx4, Endog, Tbc1d10a, Ppat, Dclk3, 9430038I01Rik, Sult2a7, Ak4, P2rx3, Hnrnpd, Gemin2, Bhlhe41,
Mpv17l, Trib1, Slc46a3, Zfand2b, Itga7, Upp2, Crym, Fam76a, Tapt1, Per2, Clcn2, Ttc36, Cry2, Miip, BC005561, Fgfr3, Acot4, Zfp715, Caps2, Zfp213, Zfp354a, Per3, Polr3h, Naaladl2, Gjb2,
Polr2h, BC025446, Sertad1, RP23-316L10.2, Serpina6, Afmid, Rbks, Nr1h4, Maco1, Bnip3, Dhtkd1, Cnn3, Fam234b, Zc3h8, Mrpl15, Jmjd4, Ciart, Zfp113, Anks4b, Tst, Hgfac, Slc2a4, Tgm1, Timm10, Gmnn

Down-regulated or lower (250):
Fam131c, Tubb4b, Chka, Srxn1, Jpt2, Cpeb2, Frmd6, Trp53inp1, Mcu, Atp6v1b2, Dtx4, Tbc1d1, Zfp36, Ephx1, S100a11, Mknk2, Calml4, Diaph1, Mical2, Tex2, Tjp3, Cln8, Wdr91, Nbas, Htatip2,
Abcb4, Mrtfb, Grk5, Ywhaz, Snai2, Pdgfc, Mrpl16, Ugdh, Spart, Serinc2, Leo1, Zbtb16, Apoc2, Aox1, Gpr39, Dyrk3, Zc3h12d, Atp8b4, Pnrc1, Glipr2, Gm11843, Ubqln1, Rabgef1, Spire2, Trmt9b,
Mapt, Plekhf1, Fgd6, Pik3c2g, Cd9, Enc1, Ccng2, Ralgps2, Serpinb6b, Depp1, Lrrc14b, Ap2a2, Tceal8, Ddx1, Micu1, Irf2bp2, Eda2r, Lpin2, Cmpk2, Plekha1, Ephb2, Plcl2, Dpp7, Slc49a4, Msra,
Ifi27l2b, Twist1, Gas7, Rhod, Abcc12, Dhrs9, Ccdc149, Tm4sf4, Hspb1, Tjp2, Tubb2a, Capn2, Tgfa, Gnpda1, Mad2l2, Cdc42ep5, Angptl4, Septin11, Abhd4, Sumo3, Chrm3, Blcap, Igsf11, Glt28d2, Map7,
Arpp19, Rbm24, Wrap73, Cux2, Insig2, Abtb2, Mtnr1a, Alg14, Frmd4b, Map3k13, Apoa4, Galnt10, Tmem43, AA986860, Prob1, Dnaaf9, Lnx2, Leprotl1, Ctcfl, Sack1a, Shtn1, Lrfn3, Ly6d, Cilk1, Dbf4,
Bmal1, Otud1, Rnf144a, Fam20a, Gstm4, Prpf19, Tdrd7, Mageh1, Eps8l3, Smagp, Gstcd, Gsta1, Syne1, Cct3, Dusp3, Ppfibp2, Tmc7, Fam114a1, Nedd4l, Ip6k2, Rbl1, Heatr5a, Anxa5, Mrgprb11-ps, Gale,
Atf5, Cdkn1a, Cdc42bpa, Plin3, Sorbs2, Tmcc3, Prune1, Nat10, Pck1, Samd4, Otud7b, Gm18635, Lgals1, Gstm3, Pgm3, Fam13a, Gstm1, Kdm4a, Baiap2l1, Trip13, Tmem171, H3c14, Cyp26b1, Iba57, Dhx32,
Baiap2, Gldc, Ccnf, Igfbp1, Dennd2b, Errfi1, Fhip1a, Eps8l2, Ppp2r1b, Ddias, Sqstm1, Nek2, Cbr3, AI607873, Gclc, Mrgpre, Hr, Cldn1, Hspbap1, Clip2, Rhpn2, Gbp6, Slc45a3, Arsg, H3c15,
Pnkd, Mtmr11, Gsta5, Tsc22d3, Ablim3, Asap2, Mab21l3, Gsr, Npnt, Tmem140, Reep4, Clpx, Srd5a3, Sprr1a, Uap1l1, Cyp3a57, Trappc8, Ddc, Tbck, Mfsd6, Tor3a, Ppt1, Commd7, Sae1, Btg1,
Phospho1, Ypel2, Npas2, S100a10, Anxa2, Adamts2, Mboat1, Stom, Mthfr, Oser1, Ddit4, Tmem139, Degs1l, Trp53inp2, Spon2, Ndrg1, Traf3, Ubd, Unc13b, Mapre3, Gss, Slc17a4, Il22ra1, Septin9, Mthfd2

Gene set: Gene Response Acc Inhibition GSE148849 2
Study: GSE148849
